Organism: Homo sapiens
Source: Enrichr library LINCS L1000 Chem Pert Consensus Sigs
Set type: genes differentially expressed after treatment with a drug or compound
Resource: https://maayanlab.cloud/sigcom-lincs/#/Download

Up-regulated or higher (246):
ABCA8, ACAT2, ACTA2, ADD3, ADIRF, ADK, AHNAK2, AK4, ALDH6A1, ALDOB, ALDOC, ANG, ANPEP, ANXA1, ANXA10, ANXA11, AOC1, AQP1, AQP9, ARMCX2, ASS1, ATP10B, ATP5MC2, AZGP1, BAALC,
BACE2, BAMBI, BBOX1, BBX, BEX3, BHLHE41, BTG1, C2CD5, CAMLG, CAST, CCL22, CCNG1, CD52, CD59, CDH1, CDKN1B, CEACAM1, CEACAM5, CEACAM6, CFDP1, CLIC1, CLTB, CNIH3, COL6A3, COX5B,
COX7A2L, COX7C, CRABP1, CRABP2, CRBN, CREB1, CRELD2, CRYBG1, CTSE, CTSK, CX3CL1, CXCL1, CXCL14, CXCL2, CXCL3, CXCL8, CYP27A1, CYP51A1, DBI, DDIT4, DENND1B, DHCR24, DKK1, DMAC2L, DOK5,
EBP, EHD3, EIF3E, EIF3F, ELOVL6, ERLIN2, F3, FABP5, FABP7, FCGBP, FDFT1, FERMT1, FLRT3, FN1, FOXC1, FSTL1, FXYD3, G0S2, GABRP, GALNT6, GMDS, GPC4, GPM6B, HEXB, HEY1,
HK2, HMGCR, HPRT1, IDH1, IFI16, IFI6, IFIT1, IFIT2, IFITM1, IFITM2, IFITM3, IGF2BP2, IL17RB, IL1RN, INSIG1, KCNJ16, KRT14, KRT15, KRT19, KRT23, KRT5, LAPTM4A, LEPROT, LGALS1, LGALS4,
LIPA, LOX, LPL, LTBP1, LTF, LY75, LY96, MATN2, MECOM, MIA, MKNK2, MME, MMP7, MRPS16, MSMO1, MT1E, MT1F, MT1G, MT1H, MT1HL1, MT1X, MT2A, MUC5AC, MXI1, NAP1L1,
NDUFB5, NEBL, NFATC3, NFKBIE, NMI, NMRK1, OLFM4, OLFML2A, OXTR, P4HA1, PABPC3, PAN2, PDGFD, PDZK1IP1, PHLDA1, PLLP, PLPBP, PLPP3, PNMA2, POSTN, PPA1, PPBP, PPP1R3C, PROM1, PSME1,
PTN, PTPRZ1, PTX3, PURA, RAB11FIP1, RAB13, RABGAP1, RGCC, RHOBTB3, RIDA, RIPK2, RNF128, RNF167, RPL14, RPS25, RPS27L, S100A2, S100P, SCD, SCGB1A1, SCGB2A2, SEMA5A, SERF2, SERPINA1, SERPINA3,
SERPINA5, SERPINB5, SLC2A10, SLC6A14, SOX9, SPARC, SPATS2L, SPINK1, SPINK2, SPINK4, SPP1, SQSTM1, SRPX, SRPX2, SSPN, ST6GAL1, STC2, STEAP1, SULT1C2, TACSTD2, TCEAL9, TCN1, TF, TFPI, THBS2,
TIMM22, TM4SF1, TMBIM6, TMEM176A, TMEM45A, TMT1A, TNFAIP6, TNFRSF11B, TRIM29, TSPAN8, TSPO, TUBA1A, TUBB2A, TUBB2B, TXNIP, VAMP8, VNN1, VWA5A, WIF1, ZFP36L2, ZNF395

Down-regulated or lower (246):
ABCC4, ABCC5, ABCG1, ADAMDEC1, ADGRA3, ADI1, ADRM1, AIFM1, AKAP8L, AKT1, ANKRD36, APOBEC3B, APOE, AR, ARID1A, ARPP19, ATG4B, ATP2A3, ATP8A1, B3GAT3, B4GALT3, BAD, BAG2, BOP1, BSCL2,
BSG, C1QA, C1QB, CADM1, CALD1, CALML5, CAPN1, CASP3, CCDC86, CCL19, CCL8, CCNB2, CCNE1, CCR2, CCR7, CD2, CD200, CD3E, CD4, CD44, CD7, CD8A, CDC34, CDC42BPB, CDR2L,
CENPT, CENPU, CHERP, CITED2, CLGN, CLU, CNPY3, COL4A5, COL4A6, CPSF4, CRIP2, CRY1, CSGALNACT1, CST7, CTPS1, CXCL10, CXCL11, CXCL13, CXCL9, DCLK1, DEGS1, DENND4B, DEPTOR, DGKZ, DMXL2,
DNM1L, DOCK10, DUSP14, EDRF1, EIF3B, EMILIN1, EMX2, EPPK1, EREG, ETS2, EZH2, FEN1, FGL2, FIP1L1, FKBP4, FLNA, FUCA1, FYB1, GAB2, GABBR1, GADD45A, GCH1, GCLC, GDI1, GLS,
GNA11, GNAI1, GRB14, GRK2, GSPT1, GTPBP4, GZMA, GZMB, GZMK, HAUS3, HLA-DPA1, HLA-DQA1, HLA-DQB1, HOXB2, HOXB6, HPSE, HSPB8, IL18, IL2RB, INPP5A, IRF4, ITK, ITPR1, JMJD6, KCNK3,
KCTD5, KIF1B, KLC2, KYNU, LAMA5, LCP2, LDOC1, LEF1, LEPROTL1, LGALS2, LGR4, LGR5, LRFN4, LRIG1, MAD2L1, MAGEA12, MAGEA3, MAGEA4, MAGEA6, MAP7, MAPK9, MAZ, MCOLN1, MICALL1, MPRIP,
MRPL12, MS4A4A, MS4A6A, MTPAP, MUC1, MYO9B, MYRF, NAA16, NADK, NELL2, NEO1, NFKB2, NIT1, NKG7, NOC2L, NPLOC4, NR4A2, NUDT15, NVL, NXN, ODC1, P2RY14, P4HB, PAFAH1B1, PAK1,
PCNT, PCP4, PDE4D, PEA15, PFN2, PIEZO1, PIK3R3, PILRB, PLCB3, PMP22, PNN, POLG2, PPP4R3A, PRC1, PRF1, PRKCH, PRKCQ, PRKCZ, PSMC5, PTGER3, PTP4A3, PUF60, RAB2A, RACGAP1, RALGAPA1,
RHOB, RNF144A, RNF6, RRM2, RRS1, RTN1, SAC3D1, SDF4, SEMA3C, SF3B4, SHC1, SHTN1, SIAH2, SLC25A14, SLC4A2, SLC7A5, SMC1A, SMG7, SMTN, SOCS1, SOCS3, SPTAN1, SRRT, STIP1, STUB1,
TACC3, TASOR2, TENT4A, TGFB1, TLN1, TLR7, TMEM158, TMEM259, TOX3, TRAT1, TSC2, TYMS, UBAP2L, UBE2M, UBE2Q1, VCAM1, WDR1, WT1, XCL1, YME1L1, ZWINT

Gene set: SR-33805
